# LJP006 MCF10A 24H-CGP-60474-0.04

Organism: Homo sapiens
Source: Enrichr library LINCS L1000 Chem Pert
Set type: genes differentially expressed after treatment with a drug or compound
Resource: https://clue.io/

Up-regulated or higher (143):
SERPINF1, ZIC1, DHRS3, CAP2, RETREG1, SEPTIN6, SERPINA3, AGT, IQCK, RAMP1, CFB, ALDOC, DEFB1, EPHX1, IFITM1, ACSM5, QPRT, CYBA, PEG3, TYROBP, XIST, UCP2, TM7SF2, CD99, PLVAP,
H2BC12, SCGB2A2, MATN2, MAP2, PFKL, IGFBP3, FAM107A, TMEM45A, GPRC5B, CYP2J2, HRH1, H1-2, DOK5, GSTM3, TTC3, TPSAB1, REEP5, GAP43, PTGS1, SDC2, CYBB, CTTN, CCL5, GPX3, ALDH5A1,
ACKR3, NQO1, PLPP3, CXCL8, LRRN3, NEB, KCTD12, RNASET2, TSPAN7, ATP2B1, TBC1D9, CYP1A1, PDGFRA, HMOX1, MBP, ME1, VEGFC, ATG12, COL11A1, THY1, PCK1, RHOBTB3, SST, TWIST1, IKZF1,
CYP1B1, CFI, ANGPTL2, CADM1, ZNF91, IGFBP2, VTCN1, JAM2, MEF2C, KCNJ2, LYN, TCF4, DAB2, SPARCL1, BANK1, CPE, HOXD3, FCGR2B, LEPROT, HBB, NDP, CDH3, GPNMB, STC1, GNAI1,
PLEKHF2, DIRAS3, STMN2, FHL1, MAN1C1, ANXA9, BLNK, AQP9, MXRA5, CCL20, IL1R1, ZNF423, PLIN1, GPM6A, LYZ, PYCARD, HLA-DQA1, COL5A2, EFNB2, FBN1, OPTN, F8, IGFBP5, SULF1, LY86,
SH3BGR, RAP2C, HS3ST2, ID3, PLPPR4, SPON1, GPM6B, RBP1, FGFR4, PPARD, TFPI2, PLOD2, EPHB2, PDE1A, ERBB4, APPBP2, REG1A, G0S2

Down-regulated or lower (69):
- ADGRG2 (adhesion G protein-coupled receptor G2)
- AKAP1 (A-kinase anchoring protein 1)
- ALCAM (activated leukocyte cell adhesion molecule)
- ATG3 (autophagy related 3)
- ATP1A1 (ATPase Na+/K+ transporting subunit alpha 1)
- BEX1 (brain expressed X-linked 1)
- C1orf116 (chromosome 1 open reading frame 116)
- CCNA2 (cyclin A2)
- CCT3 (chaperonin containing TCP1 subunit 3)
- CCT6A (chaperonin containing TCP1 subunit 6A)
- CDC20 (cell division cycle 20)
- CDC25B (cell division cycle 25B)
- CKS2 (CDC28 protein kinase regulatory subunit 2)
- CSE1L (chromosome segregation 1 like)
- DDIT4 (DNA damage inducible transcript 4)
- DESI2 (desumoylating isopeptidase 2)
- DNAJA1 (DnaJ heat shock protein family (Hsp40) member A1)
- DNAJA3 (DnaJ heat shock protein family (Hsp40) member A3)
- DNAJB1 (DnaJ heat shock protein family (Hsp40) member B1)
- DPYSL2 (dihydropyrimidinase like 2)
- EIF4E (eukaryotic translation initiation factor 4E)
- EXT1 (exostosin glycosyltransferase 1)
- FABP5 (fatty acid binding protein 5)
- GCH1 (GTP cyclohydrolase 1)
- GLOD4 (glyoxalase domain containing 4)
- HPGD (15-hydroxyprostaglandin dehydrogenase)
- HSPA1A (heat shock protein family A (Hsp70) member 1A)
- HSPA8 (heat shock protein family A (Hsp70) member 8)
- HSPH1 (heat shock protein family H (Hsp110) member 1)
- IMPA2 (inositol monophosphatase 2)
- JADE2 (jade family PHD finger 2)
- KIF14 (kinesin family member 14)
- KRT14 (keratin 14)
- KRT15 (keratin 15)
- KRT18 (keratin 18)
- KRT5 (keratin 5)
- LAP3 (leucine aminopeptidase 3)
- LBR (lamin B receptor)
- LDLR (low density lipoprotein receptor)
- MELK (maternal embryonic leucine zipper kinase)
- MICALL1 (MICAL like 1)
- MSMB (microseminoprotein beta)
- MTHFD2 (methylenetetrahydrofolate dehydrogenase (NADP+ dependent) 2, methenyltetrahydrofolate cyclohydrolase)
- NDC80 (NDC80 kinetochore complex component)
- NOP56 (NOP56 ribonucleoprotein)
- NPY1R (neuropeptide Y receptor Y1)
- NR2F6 (nuclear receptor subfamily 2 group F member 6)
- PACSIN2 (protein kinase C and casein kinase substrate in neurons 2)
- PCNA (proliferating cell nuclear antigen)
- PKP1 (plakophilin 1)
- PLAC8 (placenta associated 8)
- PLEKHM1 (pleckstrin homology and RUN domain containing M1)
- PLPP2 (phospholipid phosphatase 2)
- PNP (purine nucleoside phosphorylase)
- PSMG1 (proteasome assembly chaperone 1)
- RRM2 (ribonucleotide reductase regulatory subunit M2)
- SDC4 (syndecan 4)
- SMC4 (structural maintenance of chromosomes 4)
- SORBS2 (sorbin and SH3 domain containing 2)
- SPINK1 (serine peptidase inhibitor Kazal type 1)
- TBL1X (transducin beta like 1 X-linked)
- TGFBR2 (transforming growth factor beta receptor 2)
- TTLL12 (tubulin tyrosine ligase like 12)
- TUBB4B (tubulin beta 4B class IVb)
- TXLNA (taxilin alpha)
- TYMS (thymidylate synthetase)
- UBE3C (ubiquitin protein ligase E3C)
- UCK2 (uridine-cytidine kinase 2)
- VAPA (VAMP associated protein A)
